Organism: Homo sapiens
Source: Harmonizome dataset LINCS L1000 CMAP CRISPR Knockout Consensus Signatures
Set type: gene perturbation
Association: gene-gene associations by differential expression of gene A following perturbation of gene B
Measurement: gene expression by L1000 assay

Increased expression (250):
LSM5, CENPE, PCCB, U2AF1, ACTC1, FASN, SIRT3, GRB14, SELENOP, ACAD8, ITM2A, RUFY3, BLTP2, C7, SORL1, HMGB1, GLB1L2, WASHC4, PUF60, VDAC1, TNS1, SLC39A6, MGP, APOD, ZW10,
KMT2A, TAGLN, KIF14, RNF130, ATP5MG, MATN2, ICMT, HS3ST1, GPM6A, MYH11, KIF20A, NPTX2, SACS, HOPX, NES, DPYSL3, HMGB3, SFTPC, CHEK1, ACAT1, RBBP8, RPIA, LMNB2, EEF1A2, DCK,
NR2F2, TIMP1, PDLIM3, CKAP2, MYO5C, DCPS, MAOB, RFC5, APLP2, EIF4G1, CHRDL1, FTO, SFTPB, CLDND1, TCF4, THYN1, HEATR1, MSX1, PBX3, NCAPD3, CD99, SLC43A3, CEP55, PPP2R1B, SYNE2,
SORBS3, KCNMB1, P4HB, TMSB15A, CCL21, CYTL1, SC5D, SPC25, ESD, SMC1A, CLEC11A, PRMT1, LAPTM5, AQP1, PDE4B, NSD2, VBP1, CHD9, UBE2S, DIXDC1, LMO3, WDFY3, HELZ, GAS1, SHCBP1,
CHD7, ME2, SLC38A1, ANXA6, DDX10, PRKDC, FXYD1, HADHA, LPP, SPAG5, PAFAH1B1, AKAP11, ECPAS, SKIC8, HOXC6, PRPF19, SFRP1, GANAB, PURA, AGPAT5, FGF9, SRSF1, ILK, ZBTB16, TBC1D9B,
TMEM109, PCP4, ASF1B, CHKB, TBL1X, CCT5, DKFZP586I1420, NFATC3, AKAP7, IRAK1, DPAGT1, OIP5, PLK1, REEP1, YWHAB, SPARCL1, ACTB, CLOCK, CNOT8, IGF2BP3, MSLN, CCNF, ERC1, PPA2, DMD,
PAK3, NSDHL, SLC9A6, CDCA4, MACROH2A1, MECP2, CIT, ARHGAP29, HNRNPA3, MAOA, SEPTIN7, ATAD2, FLNA, NBPF10, UBE2N, KIF18A, SPDL1, OLFM1, CACNB2, OAZ1, SUB1, SCRG1, CXCL14, SEPTIN6, MRPL36,
SH3YL1, ADGRA3, TUBD1, UBXN7, LAMP5, ELN, MICALL1, MEF2C, NFIB, FLOT2, HAUS7, NCAPG2, FBXO5, TGFBR3, GAP43, IGFBP2, DES, HDAC6, PRPF4, BUB1, PSMD11, USP13, NAALAD2, KIF20B, TACC1,
HNRNPAB, MAD2L1, ARMCX6, EIF4E, ACD, ME1, FOXM1, HOMER1, NOVA1, GTSE1, DLAT, GRAMD1C, GUSBP3, JADE3, RADX, CAPZB, ASPM, NDUFB4, PWP1, ITSN1, NPY, IMPA2, SLC19A1, DCXR, TACC3,
H2AZ2, DCX, NEFM, ACACA, PIP4K2B, MS4A3, KIF11, PRKCB, COQ2, WWTR1, COL6A2, LOC283683, TCN1, PLK4, FAM120A, ARHGAP11A, ARHGAP19, HNRNPD, CDKN1B, DPY19L1, RAD51AP1, SEC62, CYP2B6, SRPX, NCAM1

Decreased expression (249):
CFB, ROBO1, S100A8, SNAI2, IFI6, ATF3, HSPA1A, IFI44L, CXCL8, GREM1, DIPK1A, GJA1, GPNMB, IFI27, IFI44, TRIB2, FTH1, FOSB, BAMBI, CDKN1A, REG1A, MX1, CHAC1, GRB7, SIK1,
LY96, ADM, GNG11, IFIT1, MVP, IL1RN, CTSK, COL11A1, GBP1, ASS1, VGLL4, S100A9, TOX3, MLPH, CXCL10, CYP1B1, MMP1, CEMIP, PRAME, DSP, ISG15, GPR137B, LAMP3, CSTA, GADD45A,
KLF4, RHOBTB1, NEU1, GSDMB, AKR1C3, PARP12, VEGFA, MINK1, LGR5, ACP5, PYCARD, ALDH3A1, MAGEA3, IL7R, RSAD2, TFPI2, LYZ, CXCL11, MMD, HERC6, TNFAIP3, BTG3, TUBB2A, KLF9, FXYD3,
GPX2, JUNB, SHC1, ARNT2, MAF, H2AC6, WARS1, NBR1, XAF1, EHF, TFRC, IFRD1, SH3BP4, EIF5A, HSPA2, EPHX1, NEAT1, SRGN, ADAMTS1, UROD, TRIM22, ISG20, PGAP3, OAS2, ADAMDEC1,
NUPR1, C3, GZMA, PPP1R15A, HSPH1, CEL, IL1R1, AKR1C2, SP100, HMOX1, EVI2A, CCL20, MITF, LXN, MX2, TIMP2, SUPV3L1, CD36, MMP12, SAT1, FGFR3, PXDC1, CNN3, LCN2, CXADR,
CEBPB, LARP6, IFIH1, PLAAT4, SAMSN1, DCT, TMC5, CD52, RASGRP1, IFI35, F3, TIPARP, SOD2, RALA, GLRX, CHMP4A, KLF2, ATP6V1E1, P4HA2, HSPA6, MAL, PDK4, ZC3H12A, LGALS2, RGS1,
KRT81, LIMK2, SOX9, FXR1, SOCS1, RIN2, CLEC7A, GPRC5A, MDK, ABCC1, LTF, HNMT, AKR1B10, AKR1C1, SSX1, DNAJB1, USP18, ITPR3, AKR1B1, IRF6, CD38, TSPAN8, TAP1, CLEC2B, FIS1,
IL6, COL9A2, TNS3, NFE2L2, KRT7, IDO1, KCNJ2, CUTA, PSMB9, TNFAIP2, RPS27L, PPFIBP2, MMP11, FOXF2, CXCL1, KRT15, HDAC9, CMAHP, TSPAN4, RTCA, RAI14, TRIM16, STC1, IFI16, FKBP11,
CYP27B1, YTHDF1, BIK, CHST2, TGFBI, SRC, MAN1C1, GPRC5B, GMPR, RTP4, UPP1, SCO2, MNDA, AHR, RHOB, HLA-DQA1, BCL2L1, ARMC9, PTGES, ZFP36, CXCL9, JUP, LPAR6, IRF9, FYB1,
SLC39A14, GSR, TNIP1, KYNU, YPEL5, NEDD9, PCK1, PERP, HSPB1, PHLDA2, DDIT3, VEGFC, ECM1, YRDC, GABARAPL1, LGALS9, COG7, FKBP4, TM4SF1, HMGCS1, REG3A, ALDH3B1, TMEM140, AGR2

Set: NEK5
NIMA related kinase 5 (NCBI Entrez Gene Database, 341676)
Link: https://ncbi.nlm.nih.gov/gene/341676
